Epression Absence Prox1 Compared GSE69940 1
Mus musculus, Enrichr library RNAseq Automatic GEO Signatures Mouse

Study: GSE69940
Set type: genes differentially expressed between conditions of a GEO RNA-seq study

Up-regulated or higher (250):
A930003A15Rik, Aass, Abcc4, Acss2, Acta2, Adcy6, Antxr1, Antxr2, Anxa2, Aqp4, Arhgap11a, Ark2c, Armh4, Dok1, Asic2, Aspm, Baz2b, BC034090, BC064078, Bcl2l11, Blcap, Bmf, C1qtnf4, Ca14, Cachd1,
Cacng4, Calb1, Camk1d, Camta1, Capn6, Carmil1, Cbln4, Ccdc126, Ccdc177, Ccdc190, Ccdc8, Cd19, Cdk19, Cemip2, Cers4, Chn2, Chst15, Clec11a, Clec14a, Clip1, Clmp, Cngb3, Cntn4, Col13a1, Col23a1,
Col9a2, Crb1, Creb3l2, Ctsc, Cx3cl1, Cxcl14, Cxxc4, Dab2, Dbx2, Depdc7, Disp1, Dock3, Dusp4, Edaradd, Efna5, Egfem1, Elavl2, Elmod1, Enc1, Endod1, F2r, Fam241b, Fhod3, Fjx1, Fndc3a,
Fosl2, Foxo4, Fzd1, Fzd2, Fzd8, Gal3st4, Gdpd2, Gfra2, Gja1, Glb1l2, Glrx, Gm43720, Gm5900, Gm6594, Gns, Golm1, Gpc4, Gprc5a, Gpx8, Heph, Hpse, Hs3st5, Hsd17b11, Ifnlr1, Igfbp2,
Igsf3, Il6st, Inppl1, Irf6, Itga8, Jam2, Kcnab1, Kcnh3, Kctd12b, Kif21a, Kitl, Klf3, Klhdc8a, Klhl13, Klhl14, Kremen1, Ldhb, Lgalsl, Lhfpl2, Limk2, Lingo1, Lix1l, Lpar6, Lpcat2, Lpl,
Lrrn2, Lypd6b, Fez1, Mageh1, Maml2, Mapk4, Mex3b, Mfge8, Mid2, Mllt6, Mmp14, Mrc2, Mreg, Mtcl1, Mxra8, Myadm, Myh6, Ndnf, Nes, Nid2, Nkain4, Nlgn1, Nnat, Npr3, Nrep,
Nrg1, Ntrk2, Numbl, Osbpl3, Papss2, Pcdh19, Pcdh7, Pcdhac2, Pck2, Pde11a, Pdgfc, Pdk2, Pdyn, Pex5l, Pfkm, Pgghg, Phactr1, Phldb1, Pik3ip1, Pla2g4a, Plat, Plin3, Plod2, Plxnc1, Popdc1,
Ppfibp2, Ppp1r14c, Ppp3ca, Prokr1, Prom1, Prtg, Pxdc1, Pygo1, Rab30, Rab32, Rab34, Rai14, Ramp3, Rara, Rflnb, Rgs13, Rgs6, Rhoc, Rhou, Rin2, Sall2, Samd14, Satb2, Sema3f, Sema6a,
Sfrp2, Shisa5, Slc11a1, Slc1a2, Slc1a3, Slc22a5, Slc44a5, Slc66a1, Slc6a1, Slc6a11, Slc7a7, Slc7a8, Slit2, Smim1, Snph, Sox21, Sox4, Sox9, Sparcl1, Spred3, Srpx, Stbd1, Stra6, Strbp, Stxbp2,
Syt6, Sytl2, Tfdp2, Tff2, Tifa, Tlr5, Tmem169, Tmem171, Tmem35a, Tmprss3, Tnc, Tnik, Tnnt3, Tpbg, Trib2, Trim6, Trp53i11, Tshr, Tst, Vash2, Vcan, Wfikkn2, Zfp467, Zfp708, Zyx

Down-regulated or lower (250):
Grifin, C2cd2l, Adam9, Cap2, Gpr19, Riok3, Pygm, Eif3j2, Atosb, Lin7a, Lim2, Prkca, Scd2, Nr1i3, H2ac25, Gstp1, Gprc5b, Osbp2, Hlcs, Chrng, Krcc1, Spire1, H3c14, Tdrd7, Bfsp2,
Ipo5, Hebp2, Sqor, Lyzl4, Itpk1, Rgs8, Macir, Katnal1, Gsn, Ttc12, Cryba2, Id2, Espn, Pld3, Jazf1, Gck, Cpeb1, Slc26a11, Otud7b, Metrnl, Rasl11b, Orai2, Pgm2, Trim8, Btbd17,
Peli1, Spag5, Tdrkh, Vldlr, Hbs1l, Ace, Ipo8, Tmem40, Trim17, Itga6, Btaf1, Ehd1, Cfap36, Inhca, Bpnt1, Rnaset2b, Gipc1, Arvcf, Sccpdh, Nyap1, Ap2a1, Fgfrl1, Drd4, Iars1, Cul3,
Clgn, Sptan1, Stk39, Il1rap, Cyp51, Vwa5a, Fam131a, Naaa, Fn3krp, Arid3b, Tent5c, Hsd17b7, Ell2, Zfp365, Rspo1, Aldoc, Lars1, Kcnab2, Aen, Dock5, GM42419, Zfp185, Mapk8ip1, B3gnt5, Arid3a,
Sowaha, Ywhah, Clu, Dmtn, Tppp3, Tmem9b, H2bc6, Nap1l4, Ctnna2, Itga2, Kcnma1, Gja3, Aldh1a7, Tmod1, Map6, Mboat1, Prkaa2, Pon2, Tom1, Cryge, Map6d1, Mocs2, Pla2g7, Zfyve21, Tex2,
Sfrp1, Cpeb2, Crygd, Gpx1, Mafg, Lmln, Fktn, Rnf19b, Kcnj12, Mturn, Spta1, Smim45, Zfp385a, Rcan2, Entpd1, Idi1, Hsf4, Crygn, Cdkn1c, Tob1, Sec14l5, Ints6l, Cryaa, H2bc4, Caprin2,
Dop1b, Lss, Mtmr7, Uchl1, Reep1, Bmper, Rnf123, Zbtb8b, Cd24a, Tubb6, Nrcam, Snrpn, Ndrg4, Akr1b8, Mllt11, Fgfr3, Gss, Cela1, Epn3, Stat1, Dbnl, Ppip5k2, Map9, Prkag2, Tubb2a,
Crybb3, Synm, Fdft1, Ass1, Ccdc9b, Crybb1, Gpr160, Lsamp, Tmcc3, Lgi2, Reep2, Herc4, Epb41l4a, Pip5kl1, Vit, Cbfa2t2, Pgm5, Lingo3, Mafa, Hacd4, Ubl7, Ptcd3, Igsf9, Atp8a1, Gm14418,
Spry3, Osbpl11, Cryga, Pdia6, Gje1, Pnpla6, Insig1, Rilpl1, Syn2, Capn3, Ngef, Sorbs1, Slain1, Cend1, Crygc, Cryba1, Gm14295, Pkp2, Adamts18, Gls, 6030458C11Rik, Cdkl2, Mip, Mthfd1l, Gpr137b,
Cryba4, Cyrib, Eno3, Spart, Nhsl3, Arhgdig, Usp2, Metap1, Pmp22, Cnih2, Abcc8, Cpne7, Add2, Stat5a, Clxn, Nexn, Tjp1, Smco3, Aldh7a1, Arhgap24, Wnt5b, Kcnq4, Sec14l1, Trim9, Cotl1
